# GSE138001_2_v_3_rorb_mouse

Organism: Mus musculus (genes given as human orthologs)
Source: Harmonizome dataset RummaGEO Gene Perturbation Signatures
Set type: gene perturbation
Association: gene-gene perturbation associations by differential expression of genes across RNA-seq samples from NCBI GEO
Measurement: gene expression by RNA-seq

p30 ctl rnaseq one copy gfp knocked rorb locus collected l4 s1 heterozygous mice vs p30 ko rnaseq two copies gfp knocked rorb locus create full collected l4 s1 homozygous mice (RummaGEO, )

Increased expression (736):
ABAT ABHD2 ABI2 ABI3BP ABLIM3 ACADM ADAM22 ADAMTS16 ADAMTS20 ADAMTS3 ADAMTS5 ADCY1 ADCYAP1 ADGB ADGRB3 ADGRD1 ADGRG1 ADGRG2 ADGRG6 ADRA1B ADRA1D ADRB1 AFF2 AGO2 AHI1
AHNAK AK4 AKAP19 ALDH1L1 ALDH2 ALS2CL AMIGO2 AMN ANGPT1 ANKRD6 ANXA4 APCDD1 APOE AQP4 ARC ARHGAP12 ARHGAP20 ARHGAP25 ARHGAP31 ARHGDIB ARHGEF25 ARHGEF28 ARHGEF3 ARID3B ARK2C
ARNT2 ARPP21 ASS1 ASXL3 ATG16L2 ATP10A ATP11B ATP1B2 ATP2B1 ATP2B4 ATXN1 AUTS2 AXL B3GALT1 B3GALT2 B3GAT1 BACE2 BASP1 BDNF BEX2 BICDL1 BMP2 BMP3 BMPER BTG2
C11orf96 C19orf38 C1GALT1 C1orf198 C1orf21 C1orf56 C1QL3 C1QTNF12 C4orf54 CACNA1C CACNA1D CACNA1H CACNB2 CACNG3 CACNG4 CACNG5 CADM2 CAMK1G CAMK2D CAPN3 CATIP CCBE1 CCDC112 CCDC158 CCDC85A
CCK CCN1 CCN3 CD24 CD68 CD93 CDC27 CDC42EP3 CDH10 CDH11 CDH20 CDH8 CDKL4 CDKN1C CELF2 CENPW CEP68 CFAP251 CFAP74 CHD5 CHN2 CHRM3 CHSY3 CLCN5 CLDN1
CLDN10 CLSTN2 CMTM4 CNPY1 CNST CNTN6 CNTNAP4 COL24A1 COL6A1 COL6A2 COQ10B CORO2B CPLX2 CPNE4 CPNE5 CPNE6 CPNE7 CRACD CRIM1 CRIP2 CRYAB CRYBG3 CRYM CSGALNACT1 CSRNP1
CTDSPL CTPS2 CTXN3 CUZD1 CXADR CXCL12 CXXC4 CYB5A CYRIA CYTH3 DAAM2 DCBLD1 DCTD DDAH1 DDN DEPTOR DGKB DGKK DIO2 DISP1 DKK3 DKKL1 DNAAF9 DOC2A DOCK5
DOCK9 DPY19L1 DSCAM DSCAML1 DTNB DUSP1 DUSP26 DUSP6 DYRK2 ECH1 EDNRB EEIG2 EFCAB3 EFNA5 EFNB2 EFR3B EGR1 EGR2 EGR3 EGR4 ELFN1 ELMO1 ELOVL2 EMP2 EMX2
EN2 ENPP2 ENTREP2 EOGT EPHA4 EPHB1 EPS8 EPS8L1 EPS8L3 ESRRG ETV1 EVI2A EXD2 EXOC6 FAAP100 FAM107A FAM135B FAM163A FAM163B FAM169A FAM20A FAM43A FARP1 FAT3 FAT4
FBXL2 FBXO33 FEZF2 FGF11 FGFR3 FHL1 FJX1 FLRT3 FNBP1L FNIP2 FOS FOSB FOXO1 FOXO6 FRMD6 FRRS1L FRZB FST FSTL5 FXYD6 FZD1 FZD6 GAA GABRA3 GABRA5
GABRB1 GABRG1 GABRG3 GALNT14 GALNT17 GALNTL6 GAP43 GAS7 GATM GBE1 GCNT2 GCNT4 GJA1 GJB6 GJD3 GLI3 GLP2R GLRA3 GLT8D2 GMNN GNB4 GNG12 GPM6A GPR19 GPR3
GPR37 GPR37L1 GPR63 GPR83 GPRIN2 GPRIN3 GRIA1 GRIA3 GRID2 GRIK4 GRIN2B GRIN2C GRIP1 GRK5 GRM1 GRM8 GSAP GTF2IRD1 GUCY1A1 HAPLN1 HCN4 HDAC9 HEBP1 HES1 HIP1
HIVEP3 HK2 HMGCLL1 HMGCR HMGCS1 HNMT HNRNPLL HOMER2 HPCAL4 HRH1 HRH3 HRK HS3ST2 HS3ST5 HSD11B1 HTR1A ID3 IDS IER2 IGFBP5 IGSF11 IGSF21 IL11RA IL1RAPL1 IL1RAPL2
IMPACT INPP4B IQGAP1 IQGAP2 ITFG1 ITGA4 ITGB3 ITGB8 ITM2C ITPRID1 JAM2 JCAD JHY JPH1 JUNB KATNBL1 KCNA3 KCNA6 KCNAB1 KCNB2 KCNF1 KCNG1 KCNG3 KCNIP4 KCNJ10
KCNJ4 KCNK2 KCNN3 KCNQ5 KCNV1 KCTD12 KCTD8 KDM6B KDSR KHDRBS3 KIRREL3 KLF10 KLF16 KLF5 KLF6 KLF8 KLHDC8B LANCL3 LDB2 LHFPL1 LIX1 LMO4 LPAR1 LPGAT1 LRATD1
LRATD2 LRP1B LRP4 LRP8 LRRTM2 LRRTM3 LTK LUZP2 LY6G5B LY6H LYPD1 LYPD6 LYPD6B MAK MAMDC2 MAN1A1 MAN1C1 MAN2A1 MAOB MAP2 MAP3K14 MARCKS MARCKSL1 MAS1 MATN2
MDGA1 ME3 MEIOSIN MERTK MEX3B MFGE8 MGAT4C MGP MKX MLLT11 MME MMP17 MORC4 MORN2 MPDZ MPP2 MT3 MTMR1 MTSS1 MYCBP2 MYH3 MYL4 MYO5A MYRIP MYT1L
NAA11 NAB1 NAF1 NCALD NCAM1 NECAB1 NETO1 NETO2 NEURL1B NGFR NHSL2 NHSL3 NIPAL3 NKAIN2 NLN NOS1 NPAS4 NR4A1 NR4A2 NR4A3 NRP1 NRP2 NTM NTNG1 NTSR1
NXPH1 NYNRIN OLFML2B OPN3 OPRK1 OPTN OR51C1 OR52H1 OSBPL8 OTX1 OXR1 PAK6 PARM1 PARP8 PBX1 PCDH10 PCDH11X PCDH15 PCDH17 PCDH19 PCDH9 PCGF5 PCP4 PCSK2 PCSK5
PCSK6 PDE1A PDE4A PDGFRB PER1 PGM2L1 PHKB PHLDA1 PIEZO1 PIGA PIGQ PITPNM3 PLAGL1 PLAT PLCH1 PLCL1 PLCXD3 PLEKHA7 PLPP3 PLXDC2 PLXNA1 PLXNA3 PODXL POSTN POU3F1
POU6F2 PPP1R1C PPP1R9A PPP2R2A PRC1 PRDX1 PRELP PREX1 PREX2 PRKCG PRR16 PRRG1 PRRX1 PRSS22 PRSS23 PSD3 PTER PTGER3 PTGS1 PTH1R PTPN20 PTPRF PTPRK PTPRM PTPRN2
PTPRT PTPRU PTPRZ1 QKI QPCT RAB11FIP1 RAB26 RAB27B RAB3C RABGAP1L RAI14 RAP1GAP2 RAP2B RASAL1 RASAL2 RASL11A RAVER2 RBM24 RBPMS2 REL RELL1 RETREG1 RFX3 RFX4 RGCC
RGS6 RIMBP2 RIN2 RND3 RNF152 ROBO1 ROBO2 RPL15 RPLP1 RRAGB RSPH9 RUFY2 RUNX1T1 RUNX2 RXFP2 S100A6 S100B SALL3 SCARB1 SCCPDH SCN2A SCN3A SCN3B SCRG1 SDK2
SDR42E1 SEMA3C SEMA3D SEMA3E SEPTIN9 SERPINE2 SERTAD1 SEZ6 SFT2D2 SFXN1 SH3BP4 SH3GLB1 SH3RF1 SH3RF3 SHISA9 SHISAL1 SHTN1 SIK1 SLC17A7 SLC1A3 SLC22A3 SLC24A2 SLC24A4 SLC26A4 SLC35D1
SLC35F1 SLC38A3 SLC3A2 SLC44A5 SLC4A3 SLC4A4 SLC4A7 SLC4A8 SLC6A11 SLC6A7 SLC7A11 SLC7A8 SLC9B2 SLCO1C1 SLIT3 SLITRK2 SLITRK5 SLTM SMAD1 SMIM3 SMPDL3A SMYD3 SNAP91 SORCS3 SOWAHA
SOX13 SOX2 SOX5 SOX6 SOX8 SOX9 SPATA19 SPATA31F3 SPATS2L SPRN SPRY2 SPTBN2 SSTR1 SSTR2 SSTR4 ST6GALNAC5 STK40 STMN1 STUM STXBP6 SULF2 SUSD1 SUSD5 SYN2 SYNPR
SYT10 SYT16 SYT17 SYT5 SYT7 SYT9 SYTL2 TACR3 TBC1D24 TCEAL7 TCERG1L TDG TDRKH TENM1 TGFB2 THBD THRA TIAM2 TIMP2 TIPARP TLCD1 TLE4 TLL1 TM6SF1 TMEFF1
TMEFF2 TMEM126A TMEM131L TMEM178A TMEM181 TMEM196 TMEM245 TMEM44 TMEM64 TMOD2 TNNC1 TRIB1 TRIM62 TRNP1 TRPC3 TRPS1 TSPAN6 TSPAN7 TTC12 TTC28 TUBB TUNAR TXNDC16 TXNRD3 TYRO3
UNC5C USP25 USP43 USP6NL UST VAT1L VENTX VIPR1 VPS13C VSTM2A VWC2L VXN WASF3 WDR44 WIPF3 WLS WNT7B WWC1 WWC2 XKR6 YAP1 YPEL1 ZBTB16 ZDHHC2 ZDHHC22
ZFHX4 ZFP57 ZFPM2 ZIC2 ZMAT3 ZNF365 ZNF488 ZNF521 ZNF704 ZNF804A ZNF831

Decreased expression (754):
ABCA1, ABCA5, ABTB2, ACSL6, ACSM4, ACSS2, ADAM23, ADAM33, ADCY2, ADGRL2, ADORA1, ADPRHL1, ADRA2A, AGGF1, AGO4, AGPAT5, AIFM3, AKAIN1, AKAP12, AKAP13, AKAP6, AKAP9, AMER1, AMOT, ANK1,
ANK3, ANKFN1, ANKRD29, ANP32B, ANXA11, APBB2, AQP11, ARFGEF3, ARHGAP29, ARHGAP35, ARHGAP42, ARID5B, ARL4C, ARMC10, ASAH2, ASAP2, ASB7, ASPH, ATAD2, ATP1A1, ATP2B2, ATP7B, ATP8B1, B2M, B4GALT1,
BAG5, BAIAP2L1, BANK1, BANP, BBX, BCAT1, BCKDK, BHLHE22, BHLHE40, BMAL1, BMPR1B, BPGM, BRD9, BRINP1, BTBD3, BUB1B, C11orf68, C1orf115, C21orf91, C3orf70, C8orf34, C9orf78, CA4, CA8, CACNA1A,
CACNA1B, CACNA2D3, CACNB4, CADM1, CADPS2, CALB1, CALN1, CAMK1D, CAMK2N1, CAMK2N2, CAMK4, CAMKK1, CAMKK2, CAMTA1, CAPN2, CAPRIN1, CARTPT, CAST, CBLN4, CCDC186, CCDC3, CCDC6, CCND2, CCNG1, CD200R1,
CD34, CD38, CD44, CD74, CD83, CDC20, CDC25A, CDC42BPA, CDH13, CDH2, CDH6, CDK19, CDK6, CDR2, CDR2L, CDSN, CDYL, CEBPA, CEBPD, CEMIP, CEP126, CFAP20DC, CFAP54, CFAP95, CFDP1,
CHGB, CHIC1, CHL1, CHRM2, CHSY1, CLDN23, CLEC16A, CLINT1, CLMP, CLN5, CMYA5, CNIH3, CNKSR2, CNN3, CNTN2, CNTNAP2, CNTNAP3, CNTNAP5, CNTROB, COL26A1, COL4A5, COL5A1, CPNE9, CRACR2A, CREBL2,
CREG2, CRH, CRISPLD1, CRY1, CRYZL1, CSE1L, CSF1, CTNND1, CTSB, CTXND1, CUX1, CUX2, CYB5B, CYFIP1, CYP39A1, CYP7B1, DAB2, DAGLA, DBI, DCAF1, DCBLD2, DCC, DCDC2, DCHS1, DCLK3,
DDIT4, DDIT4L, DENND1B, DGKA, DGKE, DHRS3, DLC1, DNAH6, DNAJC15, DNAJC21, DNAJC28, DNER, DNM3, DPF3, DPP8, DPY19L3, DRD1, DTL, DUSP22, ECI2, EDEM1, EFEMP1, EHD3, EHF, EIF4G2,
EML6, ENDOU, ENTPD3, EPB41, EPB41L5, EPHA7, EPHA8, ERG, ESD, ESYT1, EVC2, EXPH5, EXTL2, EXTL3, FAM174B, FAM217B, FAM222A, FAM237A, FAM53B, FAM78B, FBXO17, FBXO28, FBXO32, FBXO34, FBXO40,
FBXO47, FEM1C, FGD3, FGF10, FGF13, FHIP1A, FHIP2A, FKTN, FLT3, FMN1, FMNL3, FMOD, FN3KRP, FOXO3, FRAS1, FSTL4, FYN, GABRB2, GABRD, GALNT18, GALNT9, GAS1, GATAD2A, GCNT3, GDPD5,
GFRA1, GHITM, GLCE, GLG1, GNAL, GNGT1, GNL2, GNPDA2, GOLIM4, GPAM, GPATCH11, GPATCH2L, GPR12, GPR150, GPR158, GPR161, GREM2, GRID2IP, GRIK1, GRIK3, GRK3, GRM7, GSE1, GUCY1A2, H1-2,
H1-4, HACD4, HACL2, HBEGF, HDAC4, HERC3, HES3, HGSNAT, HIKESHI, HIPK4, HJURP, HOMEZ, HOPX, HOXC8, HS3ST1, HS3ST4, HSBP1L1, HSD17B7, HSDL2, HSPA12A, HSPA8, HSPH1, HTR1B, HTRA1, HUNK,
IFFO2, IFIH1, IGFBP7, IGSF9B, IL12A, IL1R1, IL2RB, IL4R, IL6ST, INA, INCENP, INPP5A, INSYN2A, IPCEF1, IQSEC3, IRAG2, IRAK1BP1, IRF2, ISCA1, ITGB2, ITPR1, ITSN1, JAKMIP2, JPH3, KAZALD1,
KCNA1, KCNA2, KCNAB3, KCNC2, KCNC3, KCNH7, KCNIP2, KCNJ2, KCNK1, KCNS1, KCTD1, KCTD15, KCTD16, KIAA0408, KIAA1614, KITLG, KLF3, KLHL38, KLHL42, KNDC1, KPNA4, LAMC1, LAMC2, LAMP5, LAPTM4B,
LATS2, LCA5, LDOC1, LEO1, LEPR, LGI3, LHFPL3, LIFR, LIMCH1, LMO3, LMTK2, LPIN3, LRP12, LRRC27, LRRC49, LRRC55, LRRC57, LRRC8B, LRRC8C, LRRD1, LRRK2, LRRN1, LRRN3, LTBR, LUZP1,
LYST, MAF, MAN2A2, MAP2K1, MAP3K13, MAP3K19, MAP3K20, MAP4, MAP7, MAP7D2, MAPDA, MATN4, MB21D2, MBNL3, MCF2, MCM3, MCUR1, MDFIC, MDFIC2, MDM2, MED13, MEDAG, METAP2, MGAT4A, MGLL,
MICAL1, MICAL2, MIDEAS, MINDY4B, MLIP, MMP15, MORF4L1, MRPL3, MTCL3, MTIF3, MTUS2, MVD, MXRA7, MYH7B, MYO16, MYO7A, NACC2, NAPEPLD, NARS1, NCK2, NCKIPSD, NDRG2, NDUFAF2, NECTIN1, NEFH,
NEFL, NEFM, NEGR1, NELL1, NES, NEU2, NFIC, NKX3-1, NLRP3, NMI, NPTX1, NPTX2, NPY2R, NREP, NRG1, NRIP1, NRN1, NRN1L, NRSN1, NRXN1, NSRP1, NT5C2, NTN5, NUAK1, NUDC,
NUMB, OCIAD1, OLFM1, ONECUT2, OPHN1, OPRM1, ORAI3, ORC2, ORMDL1, OSBPL3, OSBPL5, OSBPL6, P2RX4, P2RX7, PABPC4L, PAK5, PAMR1, PAPPA, PAQR9, PARP4, PCDH20, PCDHAC1, PCDHGB1, PCDHGC3, PDAP1,
PDE10A, PDE4B, PDE7B, PDE8B, PDZD2, PDZRN3, PEAK1, PELI2, PEX7, PFKFB3, PGBD5, PHACTR2, PIAS1, PID1, PIGZ, PIK3R1, PIP5K1B, PLB1, PLCB4, PLCXD2, PLD5, PLEC, PLEKHA5, PLK5, PLS3,
PLSCR3, PLXNA4, PLXND1, POGK, PPARG, PPFIA2, PPFIA4, PPFIBP2, PPP1R16B, PPP1R1B, PPP1R3D, PPP3CA, PPT1, PRCP, PRKAB2, PRKCA, PRKG1, PRKG2, PRMT8, PRRG3, PRUNE2, PSMC5, PTAR1, PTCHD1, PTK2B,
PTN, PTP4A2, PTPN3, PTPN5, PTPRQ, PXDN, PYGB, RAB2A, RAB30, RAB37, RALB, RAMP1, RAPH1, RASD1, RASGEF1B, RASL11B, RASSF2, RASSF3, RBFOX1, RBM8A, RCAN2, RCOR1, RD3L, REEP2, RELN,
RESP18, RGS17, RGS3, RGS7, RHOB, RHOJ, RHOQ, RIC3, RIMS1, RIMS2, RIMS3, RMI1, RNF125, RNF150, RNF166, RNF169, RORA, RORB, RPL29, RSKR, RSPO1, RTN1, RTN4, RTN4RL1, S100A10,
S1PR3, SBNO1, SCN1A, SCN1B, SCNN1A, SCRN3, SDF4, SDK1, SDR9C7, SEC16B, SEL1L3, SELENOS, SEMA3F, SEMA6D, SEMA7A, SENP5, SEPTIN4, SERINC3, SERTAD4, SESN1, SETD7, SFRP1, SGK1, SGPP1, SH3BGRL2,
SH3BP1, SH3GL2, SH3KBP1, SHC4, SHISA3, SHISA6, SIAH3, SIK3, SLC17A6, SLC22A4, SLC25A30, SLC2A13, SLC35F4, SLC43A2, SLC44A1, SLC8A3, SLC9A9, SLCO2A1, SLIT2, SLITRK3, SLMAP, SMAD2, SMAD5, SMARCA2, SMC1A,
SMS, SNAP25, SNTG1, SORBS1, SORCS1, SORCS2, SOX18, SPAG5, SPARCL1, SPECC1, SPHKAP, SPIRE1, SPOCK3, SPRED2, SPTB, SPTBN1, SRGAP2, SRXN1, ST3GAL6, ST6GAL2, ST8SIA1, STARD4, STARD8, STAT2, STAT6,
STBD1, STC1, STIM2, STK26, STRIP2, STXBP2, SUN2, SYDE1, SYNE1, SYNJ2, SYPL2, SYT13, SYT14, SYT2, TACC1, TAFA1, TAFA2, TANC1, TANC2, TAPT1, TBC1D31, TBR1, THBS1, THBS3, THSD7A,
TIAM1, TJP1, TLCD4, TLN1, TMEM132D, TMEM132E, TMEM178B, TMEM200B, TMEM215, TMEM255A, TMEM268, TMEM35A, TMEM37, TMEM47, TMEM59L, TNFRSF11A, TNFRSF1A, TNRC18, TPM1, TPM2, TPM4, TRIM37, TRMT9B, TRPM2, TSHZ3,
TSPAN11, TSPAN33, TSPYL5, TTC39A, TTC39C, TTC8, TTL, TTPAL, TUB, TUBA8, TULP4, TXLNA, UBASH3B, UBE2L6, UBL3, UBLCP1, UBR3, UNC13C, UNC5D, URB1, USP29, UTP25, UVRAG, VAMP1, VANGL2,
VAV3, VGLL3, VGLL4, VPS33A, WEE1, WHRN, WNK1, WNT2B, WNT6, WWOX, XIRP2, YPEL5, YTHDF1, YWHAH, YY1, ZBTB1, ZBTB14, ZBTB38, ZMAT4, ZNF12, ZNF180, ZNF189, ZNF280B, ZNF296, ZNF503,
ZNF782, ZNF827, ZRANB3, ZSWIM6

Study: GSE138001
Link: https://rummageo.com/term-search?q=GSE138001
